AASS
Homo sapiens, Enrichr library LINCS L1000 CRISPR KO Consensus Sigs

Set type: genes differentially expressed after knockdown, knockout, mutation or overexpression of the named gene
Resource: https://maayanlab.cloud/sigcom-lincs/#/Download

Up-regulated or higher (246):
ABCF1, ABCG1, ABHD4, ACTG2, ADAMDEC1, ADAMTS5, ADGRL2, ADH1B, AGR2, AHCYL1, AHNAK, AHR, AKAP12, AKR1B10, AKR1C1, AKR1C2, AKR1C3, ALDH1A1, ALDH1A3, ALDH3A1, ALDH3A2, AMIGO2, ARHGAP17, ARHGAP25, ARID1A,
ARPP19, ATF4, ATF7IP, ATP1B3, ATP2B4, BAG2, BAG3, BASP1, BCAR3, BCAS4, BRD2, BRD4, BTBD3, CALD1, CAMK2N1, CAP2, CAPZB, CCND2, CCNL1, CD164, CD34, CD36, CD63, CD83, CDC42,
CHAC1, CHD4, CHGB, CITED2, CNN1, COG7, COL4A3, COL4A5, COL4A6, CPS1, CRABP2, CREM, CTSA, CTSC, CUL1, CXCL13, CXCL9, CXCR5, CYP26B1, DCLK1, DDX17, DNAJA1, DNAJA3, DPP8, DSP,
DSTN, DUSP2, EDNRB, EGR2, EIF4G3, EMP1, EMX2, ENPP2, EPB41L3, EREG, ESF1, ETS2, EZR, F3, FBN2, FBXL12, FHL1, FLRT3, FOXF1, G6PD, GABRB3, GADD45B, GALNT14, GBP2, GDI2,
GJA1, GNAS, GOLGA8A, GPX3, GRIA2, GULP1, HACD3, HOPX, HPGD, HSD17B2, HSPA1A, HSPA2, HSPA5, IDH3B, IER5, IFNG, IGF2BP3, IGSF3, IRF1, IRS2, ITM2A, ITPR1, JUNB, JUP, KAT6A,
KIF5B, KLF4, KLF6, KLF9, KRT6A, KRT8, KRT81, KYNU, L1CAM, LDOC1, LGR4, LHFPL2, LPP, MAF, MAGEA3, MAGEA6, MAN1A1, MAP3K8, MAP7, MAPK6, MAST4, MAVS, MCL1, MEIS1, MEIS2,
MFAP5, MID1, MITF, MPPED2, NAP1L2, NAXD, NFKB1, NFKBIE, NIT1, NOP56, NPR3, NR4A2, NSFL1C, OPN3, OSBPL10, PAX5, PCK1, PCNA, PDE4B, PDE8B, PEA15, PEG10, PFKFB3, PFKP, PHACTR2,
PHYH, PLCB4, PLOD2, PLPP3, POLG2, POSTN, PPP1R15A, PPP1R16B, PRDX1, PSMB2, PTGIS, PTPRA, PTPRM, RAB1A, RAB7A, RBBP7, RBMS1, RBPJ, RGS13, RIN2, RLF, ROR1, RPL10, RPN2, RPP38,
RRAGC, RSRP1, RUNX1T1, S100A10, SEMA6A, SERPINB2, SETBP1, SGCB, SH3BGRL, SIK1, SLC16A1, SLC2A3, SLC38A1, SMAD3, SNAP25, SNRPB, SNX5, SOCS6, SPINK2, SRC, SRSF10, STAM, STAT6, STOM, TBL1X,
TENT5A, TLN1, TMEM230, TMEM47, TNC, TOX, TOX3, TPBG, TSC22D2, TUFM, UBR4, UCHL1, UPF2, VPS16, WASF2, ZBTB35, ZBTB38, ZEB2, ZNF331, ZNF589, ZNF91

Down-regulated or lower (242):
KCTD12, CCN2, ALOX5, MSLN, PRKCI, IFITM2, LYRM1, WNT5A, FABP7, KRT20, PSMD13, RTP4, LIPT1, RFC5, TMEM158, LYZ, AZGP1, AQP3, ALDH5A1, CASP1, SDC1, PGGHG, HP, RBBP8, DCXR,
MDK, FECH, LYPD1, FBP1, TF, GAS6, TMT1A, JCHAIN, EEF1A2, NAT1, PDZK1IP1, CNPY3, XPO7, CD93, IFITM1, MYB, DPEP1, MGP, CCP110, CHI3L1, TICAM1, LY86, VBP1, METRN, NRN1,
COL6A2, MT1X, CYP4B1, MICAL2, KRCC1, SELENBP1, FZD6, TCN1, DCAF11, STEAP3, ANGEL2, PSPH, KRT23, ELF3, ADI1, COL18A1, SORL1, LST1, OGFOD3, RBM3, TRIM8, AHSG, NELL2, NPY1R, RNF144A,
ITM2C, PSME1, DPYSL3, BGN, SUB1, LGALS1, TNFSF10, ZBTB18, RUNX1, MMP7, TYROBP, IFNAR2, XPNPEP1, PIP5K1B, PECR, BPGM, IFIT3, SMPD1, CKAP2, CYBA, HAT1, IFIT1, TSNAX, CD302, CASP10,
JAG2, NINJ2, HERC6, SLC1A1, CLDN3, ZW10, TEAD4, CXCR2, ANOS1, FCER1G, SAA4, LY96, TXNDC9, PGAP2, LCN2, SRGN, CEACAM7, ICAM2, CRISPLD2, LRRC15, CXCL8, SEMA5A, SERPINA1, FGFR3, PF4,
CPB1, AQP1, DLK1, FABP1, SEH1L, POLR1D, HTRA1, EIF5A, RETREG1, FPR1, NMI, S100A12, LSM6, PRDX2, AGT, SP3, KLK10, CDCA4, BATF3, VTCN1, CTNNAL1, TRIM22, RSAD2, PLAC8, MZB1,
ADD3, MPP1, CFI, ELN, KLK11, GAS2, ACSM3, FCGR3B, SLC26A2, NNMT, DBN1, DHCR24, IGFBP2, DLGAP5, RCN1, SLPI, IRF7, ASS1, CRYBG1, CD300A, IFI6, UBR7, SCUBE2, F12, PTX3,
LY75, SH3YL1, SVIL, FCGR2A, C4BPA, PADI2, RPA3, NID1, NOX1, LAPTM5, CEACAM5, PDGFRL, SPARC, KRT15, CFTR, ATP10B, PRR7, LRRC17, SLC22A4, LTF, AP2A2, APIP, TRIM29, FLOT2, NIPSNAP2,
MMP10, PSAT1, TMCC2, MPHOSPH9, LAMP3, PTPRN2, CLIC5, UBAC1, MX1, SIRT3, GCA, SYBU, SLC2A4RG, DGKZ, PKIA, ACP5, UCP2, GALNT10, SULT1B1, INSIG1, PPBP, LSM5, NID2, ISG15, CTSO,
MAD2L1, CXCL14, MYH10, TRIM14, PBK, OLFM4, SPAG1, COQ8A, CFB, PAK1, SERPINA3, APOBEC3G, POLE2, SORD, LEF1, ZNF217, ALCAM
